# AR knockdown 96h HCC515

Organism: Homo sapiens
Source: Enrichr library L1000 Kinase and GPCR Perturbations
Set type: genes differentially expressed after knockdown, knockout, mutation or overexpression of the named gene
Resource: https://clue.io/

Up-regulated or higher (300):
EEF1G, ATP2B3, RPL7, THAP9, RPL37, MAFK, RPLP1, HRAS, GRM6, HIGD1B, PHC3, BMP10, TRMO, SSX7, TCP10L, KRT19P2, AGBL3, DMC1, TMEM94, ZFPL1, BAIAP2L2, ZCWPW1, RPL13, SBF1, PDE3A,
CREBZF, PVR, ATP5MC2, LENEP, RPL10, MROH9, MYBPC3, HS6ST1, H2BC15, GPR4, GRM1, OR7E24, GSTCD, LRRC37A4P, RAPSN, EBF2, KRT3, MYLK3, TUBGCP2, GJA5, FLJ20712, CCDC70, NRF1, IL17A, SYDE1,
TBCD, NTRK3, DLC1, PPP2R5A, C10orf95, VAC14, TRPM3, CDY1, FOXE3, BTC, ANKMY1, TNP2, FBXO4, TRMT5, KIR3DX1, H4C1, OSGIN2, PPY2P, KIAA1654, PACC1, MTNR1A, GADD45GIP1, DHX34, PRDM11, SMAD4,
SCN2B, PCBP3, EXOSC1, ZCCHC4, SLC12A4, HCRT, YJU2B, CACNA1G, DYRK1B, RPS27, ZNF839, TRPC5, RGS12, FAM76A, MEGF8, LOC145678, CDKL5, DPY19L1P1, MSH3, SRP14, PKNOX1, TMA7, ULK4, NECAB3, ELAC1,
RASAL2, CTDSPL, PXN, ANKS1B, VPS13D, LOC100287590, PPP1R37, UBXN8, PSORS1C1, FARS2, MRTFA, SEPTIN4, SLC25A42, TEX41, ADAMTS8, ASIP, DNM2, SNHG20, CADM4, NR2F6, NEUROG1, MOK, CCDC82, HOXD12, LIMD1,
ELL2, RAB9BP1, ADCY10, FRMD4B, RPS13, PKD2L1, MEGF6, TTTY2, ASMT, GUCY1A2, SPICE1, LOC441204, GK2, NAGLU, NEUROD4, ADAMTS13, MRM1, C5AR2, CRYBA1, SPACA1, HS3ST3B1, VENTXP1, ERCC2, CCDC144A, COX11,
PSME2, GCM1, HTR7P1, RFX1, FBXO24, TAP2, GNAO1, MTUS2, HTR7, RBMXL2, MLL4, ZNF355P, COL8A1, HES2, GNL3LP1, CTNS, MSH4, LOC100131298, GPR135, PRELID3A, SLC5A4, NOVA2, PCDHGA11, LBX1, LPL,
RALGAPA1, PTPN21, TUBA8, RPS16, ST3GAL4, ABCD2, LATS1, RPS3, KRT37, PFDN6, ARHGAP1, SPAG11A, TLL1, TAFAZZIN, PLA2R1, CHAT, ZNRF4, CHRNA4, HRH4, WWP2, LY6G5C, WNT8B, AKIRIN2-AS1, SRRT, LOC400084,
RPL35A, DGKE, PAPPA2, OSBPL7, DBF4B, OR2B6, SCARB1, GUCA1B, FMO6P, H2BC3, ZSCAN12, XCR1, NPTX2, AKAP6, LIN7C, LAMA1, RPSA, PHEX, RECQL5, ACOT8, CNTN5, MARK2, CRACDL, SCN1A, SLC6A11,
CDX4, NOP14-AS1, RPGRIP1, BCO1, CYP2U1, MYCNOS, KLHL35, ATP1B4, KLRC4, BTN2A3P, HSD3B1, ITGB1, ABCB8, ADTRP, GRK4, RAD21L1, CACNA1S, MBL1P, HEXA-AS1, AVPR1A, VPS9D1, EPPIN, SCN7A, PPY, GRIN2B,
RASGRF1, COLEC11, ANGEL1, SCN11A, H2BC11, CCT8L2, FAM224A, OR7A17, ESRRA, TMSB10, MTRF1L, SEMA4G, CCDC85C, KMT2D, TEDAR, ZNF276, HTR1A, SPAM1, TNNT2, SOX30, OPRM1, NVL, IRGC, PDE6C, IMPG1,
ZNF221, LPAR4, NHERF2, WDR55, DHDDS, CHRNA6, LY6G6E, RPS20, UCP1, TNXB, MUSK, CABP2, DDX51, SLC15A1, BTRC, LHCGR, ABCA7, NCLN, EPB41L4A, CBX8, CCDC40, GZMM, KSR1, LIMK1, GJA4

Down-regulated or lower (300):
ST8SIA5, KMT2A, KRT84, LCN1, SPDEF, SUMO1, DOHH, ZBTB39, SP3P, PDE12, BRWD1, PRICKLE3, PRSS53, MYO7B, CCDC71, UNKL, CDC25A, LMAN1L, QPCTL, BCL2L10, SENP2, DHRS12, PQBP1, P2RX2, PPWD1,
CLP1, MAP4K2, PIK3R5, HACD3, ZNF35, ASH1L, CDC14B, ZBTB25, PPIEL, PYGO1, DDX52, PRR14L, HSPA4, NAPG, RPS3A, HTR3B, DOC2B, PPFIA2, PRKCD, CDC42BPA, POU6F1, BIRC5, SAFB, TXNRD3, WNT10B,
NPY2R, GIPR, PIP5K1C, CCN6, SLC5A2, RAP1GAP, NCBP1, ANKH, SPATA6L, PTPRG, GABRG3, ZNF287, SETX, ATG4B, H3C6, ZNF132, TNRC6B, IGH, ZNF79, MED22, FNDC3A, USP53, HPCAL4, CRTC1, NEUROG3,
HTR6, CSTF2, NDUFAF5, KIR2DS5, ZNF550, STX6, SLC19A4P, BEST1, TBX5, TLX1, LOC441601, CCDC87, HUWE1, FLOT1, CENPO, ZNF549, GPR50, PDCL, LRRC40, NALF2, LINC02249, KCNJ13, PTPN6, HOXC11, PTPN11,
BTBD18, SQSTM1, RALGAPB, TRPV5, TADA2A, RIOK2, TEX13B, EDA, RIN3, ADAMTSL4, GABRR1, TFB1M, CBLB, YIF1B, DCAF15, MTMR10, GDAP2, RPS6, RCE1, TSC1, EIF2AK1, LOC100287387, TBL1Y, STXBP5L, OR2S2,
ZNF208, SLC25A40, CACNA1I, SNX13, PLEKHM1, TRAF2, CCDC9, N4BP2L2-IT2, OR7A10, HMGN5, EIF5B, MAPK8IP3, USP12, EIF2AK2, NT5E, AMELY, KLHL36, COL19A1, UNC93A, NFAT5, ZSCAN32, RBMX2, PTGER1, CAMK2A, SMG7,
CCKAR, FBXO22, GPATCH8, GAPDH, INPP5J, SDK2, SLC38A1, CRYBA4, ZNF669, CTDP1, FGF16, SNX29, SATB2, PIAS2, PLEKHO2, CCDC57, INPP5B, DRC11, SLC25A30, RAB3GAP2, P2RY4, ACBD4, GABARAPL3, KCNAB3, DAB1,
IGKV1D-8, AMH, MOB1A, YY2, GNL2, MMP11, KRTAP2-4, GFRA3, CACNG5, TFAP4, RO60, CRYGB, KCNJ4, SNW1, USP49, SSX3, SHPK, NFKB2, TCF20, MC1R, GPR22, IL23A, R3HDM1, WSCD2, PAPOLG,
GPR45, APOOL, NKTR, BRSK2, TCF7, DCLRE1B, DHRS7, TAS2R7, GRHL2, COLEC10, C3orf18, PAX7, MR1, TSPAN2, DDO, ZIC4, POT1, AGO1, PCNX2, DTNB, GNPDA1, ADGRD2, MGAT5, LOC100127972, LY6G6D,
LOC729799, MTNR1B, DNAH2, PLP2, LRRC75B, CCNJL, ALOX12P2, FOXN1, CCNB1, TRIM33, RSRC2, PRMT2, BCL9, UIMC1, RORB, GRTP1, CD180, TBX4, GABRA3, FAM106A, TRPC7, RRM2, IL36A, TIMELESS, AJAP1,
TES, TBC1D15, BTNL3, CHM, CHRNE, IKZF2, BEAN1, RABEP2, CDH8, SIGLEC8, DNAJC28, ERICH1, USP19, APAF1, CSF2, GJB3, SNED1, TG, KRTAP5-9, ARMCX4, IGHA1, KCTD13, C13ORF41, SP100, CDX2,
IRAK4, SCRN3, GABRB3, TEX13A, MYO5A, DIAPH2-AS1, MIR600HG, CETN1, HOXB2, TRIM17, KIAA0509, THAP4, EPS15L1, PISD, AOC2, TXNDC9, MAST1, BMP8B, SRPX2, SLC12A6, CD300C, CCDC85B, ZNF280B, GNG13, SMAD9
